Organism: Mus musculus
Source: Enrichr library RNAseq Automatic GEO Signatures Mouse
Set type: genes differentially expressed between conditions of a GEO RNA-seq study

Up-regulated or higher (250):
Nup62cl, Calcoco2, Triml1, Lmna, Zfp57, Zfp936, Gm11841, Ttc39b, Hbegf, Plekha4, Gm12183, Myof, Gm13228, Plk3, Nfatc2ip, Epop, Fosl1, Olig3, Csrnp1, Accsl, Ubxn2a, Gm8600, Ckb, Mcl1, Mymx,
Mras, Sncg, Klk10, Irak2, Cdyl2, GM21293, Rhox9, Smoc1, Serpinb1a, Krt42, Acsbg3, Fry, Cobl, Dppa2, Gm42927, Mylpf, Nfu1, Cdc5l, Gm16411, Ms4a10, Mvp, Slc6a1, Nupr1, Inhbb, Sult6b1,
Tfeb, Klhl13, Pim3, Tmem40, Stat3, Epb41l4a, Zfp980, Tex19.1, GM10800, Pdgfc, Hspb1, Lefty1, Cep55, Fcgr2b, Zscan4a, Slc28a1, Gm2381, Zfp353-ps, Krt17, Gm5541, Folr1, Gbx2, Zscan5b, Ltbp4, Gjb4,
Rhox6, Septin1, Esrrb, Klrg2, Gm5117, Pim1, Slc6a7, Slc25a12, Myo1f, Tcstv6a, Kat6b, Krt16, Klf4, Trap1a, Lap3, Gm42857, Nefh, Hck, Morc1, Ephx1, Dyrk3, Eif1ad3, Dusp5, Fblim1, Irak3,
Zfp534, Tet1, Gfpt2, Khdc3, Dpys, Ndufb11b, Muc17, Ccn5, Bcl3, Gad1, Usp17lc, Tigar, Fmod, Cd9, Enox1, Nr5a2, Msantd5f1, Tmem64, Hic1, Ifi211, Gdf3, Nr0b1, Ass1, Emp3, Hapstr1,
Pax6, Skap2, Clgn, Cnpy1, Ooep, Clps, Zfp229, Ifi205, Dhx16, Tns3, Zfp600, Adamtsl1, Rbmxl2, Pop1, Tcl1, Fcrl2, Dppa5a, C1qb, AU018091, Nkx6-2, Dglucy, Gfra1, GM21962, Obox4-ps28, Mindy1,
Tfpi, Gm8935, Dppa3, Adrb3, Zfp987, Papolb, Cpsf4l, Myh13, 2210409E12Rik, Klf2, Cd3e, Gm42669, Alyreffm16, Chrna9, Upk3b, Itpka, CAAA01093181.2, Fam25a, Gm45038, Ulk1, Tdrd12, Mep1b, Mtf2, Ncoa3, Hmces,
Tdh, Ak7, Myo3b, Icam1, Rpl10l, Tfcp2l1, Rpl39l, Phf11d, Smim40-ps, Mreg, Pcolce, Naa11, Clca3b, Manba, Tdpoz8, Tgm1, Stmn2, Msantd5f6, Mfap5, Pramel49, F3, Trim16, Sod2, Mageb16, Atp2b4,
Ntn1, Gm11839, Aard, Cltb, Eed, Crispld2, Eif1ad7, Sntb2, Saxo1, Zfp981, Jam2, Zfp42, Arl14epl, Rbpj, Tmem72, Lipc, Vwa3b, Palld, Slc52a3, Krt13, Pnma5, Spp1, Dnmt3l, Fcgbpl1, Abcb1a,
Mok, Zfp998, Jade1, Gm4856, Hsf2bp, Spn, Il34, Hsd17b14, Apod, Hoxc13, Zp3, Gm14443, Mapt, Wnt7b, Gab1, Fbxo15, C1qa, Gsta3, Prl2c2, Aoah, Ccdc121, Tbx3, Emp1, Calml4, Cilp2

Down-regulated or lower (250):
Ackr1, Unc5b, Mapk4, Dusp7, Vrtn, Samd14, Tmem98, Ccdc194, Sema6a, Ca4, Pkd1l1, Plekha5, Tspan7, Mpdz, Fam53b, Magel2, Pde5a, Cnnm3, Mmp15, Soat1, Bcl11b, Nell2, Sel1l3, Sema5a, Fam131b,
Kif1c, Ephb6, Tmem198b, Fam199x, Cables1, Nsmf, Lsamp, Nav1, Vangl2, Cmtm8, Pcdh1, Lpcat4, Tmem130, Vamp4, Tmem132a, Stap2, Armcx3, Jph3, Mapk12, Nlgn2, Castor2, Pde1c, Tmem158, Fndc4, Gnas,
Pde3b, Rnpepl1, Chrna4, Jph4, Lrp3, Pip4k2a, Stxbp6, Otx2, Prxl2a, Rcbtb2, Peli2, Shh, Ssbp3, Tmem164, Clip1, Atp2a1, Rab15, Fras1, Egflam, Pcsk9, Arrb1, Ophn1, Tafa5, Plxnb1, Ca14,
Mrc2, Rab25, Arrdc1, Satb1, Sall2, Stard4, Sptb, Pbx1, Klhl23, Ptpn13, Helz2, Rorc, Tspan33, Zfp629, Sox3, Rfx3, Epb41l3, Msi1, Lrrc4b, Tmc7, Acadl, Cbx2, Pbx3, Atrnl1, Klhdc2,
Zfp687, Ppp1r26, Camk1g, Zhx2, Adgra3, Myb, 1700013H16Rik, Dpysl5, Faxc, Zfp334, Slit3, Akap6, Ldb2, Mapk8ip2, 2310030G06Rik, Zcchc18, Fignl2, St8sia2, Sez6l2, Tcf7, Slc35d3, Poglut3, Tubb4a, Syngap1, Gstk1,
Mfap2, Met, Zfp362, Dennd11, Zfp521, Snn, Zfp358, Snph, Stk39, Olfm1, Astn1, Tead2, Eml3, Nectin1, Stard10, Snap25, Scn1a, Rgl1, Lad1, Tspoap1, Tspan5, Zfp608, Igsf9, Tcaf1, Greb1,
Rgl3, Armcx6, Sirpa, Cldn7, Fam163b, Ccdc8, Sdsl, Podxl, Sema3f, Arhgef40, Casp6, Dlg4, Lrp4, Trmt9b, Pphln1, Nherf1, Pdzk1ip1, Bahd1, Cnksr3, Pxdn, Hip1, Cxcl12, Armcx2, Lrtm2, Pim2,
Samd3, Gm14593, Selenon, Daw1, Six5, Heph, Speg, Slc22a17, Lrrn1, Cachd1, Smarca2, Mogat2, Cadm3, Spon1, Vash2, Tox3, Adcy6, Dnmt3b, Bcl11a, Cer1, Marcks, Mpzl1, Krtcap3, Gpr162, Smo,
Limd2, B4galt2, Arl4c, Kif1a, Rragd, Tmc4, Gprin1, Zic2, Bcorl1, Zdhhc2, Dynlrb2, Mcoln3, Prox1, Zfp467, Tm7sf2, Prr36, St6gal1, Lgr5, Pitpnm1, Prss8, Spred3, Sema4c, Ttc21b, Scarb1, Cyp4f15,
Skida1, Ctdspl, C1qtnf6, Cnrip1, Ctdsp1, Cldn6, Adamts10, Nrep, Ocln, Ephb4, Sox11, Snx33, Pgr, Septin6, Prom1, Kcnk1, Rassf6, A930004D18Rik, Rtn4rl1, Cadm1, Il18, Bcl9, St8sia3, Cracd, Hmgcs1

Set: Chipseq Sorted Mesendoderm Progenitor GSE103261 1
Study: GSE103261
